Organism: Mus musculus
Source: Enrichr library HDSigDB Mouse 2021
Set type: gene signatures collected for Huntington's disease research
Resource: https://www.hdinhd.org/

Genes (1118):
Rps13, Gsn, Frem1, Cxcl14, Elovl7, Prdm5, Lif, Jmy, Cd55, Itga9, Tnfaip3, Wls, Soat1, Fkbp11, Hspb2, Sorl1, Clu, Ehd4, Ggta1, Icmt, Snx7, Tmem51, Lgals9, Epb41l2, Chek2,
Sco2, Rhebl1, Trib3, Gprc5a, Klc3, Flt1, Hes3, Irak2, Gja1, Bmp7, Rnf17, Taf1d, Csf1, Tmbim1, Shisa9, Gulp1, Rab38, Ajuba, Serpine1, Ephb1, Amotl2, Bambi, Igf2, Bex1, Ccdc107,
Mtm1, Sesn2, Fst, Ehd2, Irak1bp1, Neat1, Prr5l, Perp, Egr2, Myadm, Dtna, Upp1, Stat6, Pawr, Nr1d2, Slc38a4, Pycard, Dancr, Folr1, Npnt, Ctsl, Tyms, Myl6, Postn, Pnpla3,
Krt8, Calhm5, Cdkn2a, Plac8, Npr3, Tfec, Vstm2b, Trmt11, Ptch1, Mvp, Rybp, Eno3, Col12a1, Chrna3, Pdpn, Wtip, Tap1, Gdnf, Rell1, Mal2, Tgfa, Lhx1, Zscan10, Vegfa, Slc7a7,
Hhip, Pkp2, Anxa5, Dusp6, Prickle3, Hsf2bp, Lefty1, Nfkbie, Cox6b2, Sall4, Gpx7, Jak2, Prrg4, Ephb3, Pdlim1, Uty, Eda2r, Sema3c, Cdh1, Tfpi, Ptprm, Mafk, Naaa, Exosc5, Dock1,
Rbpms2, Prdm8, Podxl, Palld, Scg2, Tmem35a, Dnai1, Mthfd1, Ptp4a3, Plxdc2, Lgi2, Naa16, Auh, Firre, Prkci, Pitx2, Ube2l6, Lrp8, Nid2, Nr4a1, Litaf, Cnn2, Zdhhc2, Nid1, Actg2,
Myo1e, Nupr1, Slc25a33, Serpine2, Tgfb1i1, Cerox1, Sfrp1, Mid1, Aff1, Osbpl5, Magea9, Orai1, Limch1, Ptgis, Hspb8, Cryab, Sct, Siva1, Dmrtb1, Ly6e, Abcg2, Myo5b, Net1, Nuak1, Ror1,
Memo1, Reep6, Lamp2, Slc5a5, Sox17, Cbr3, Eif4ebp1, Mbd2, Ripk4, Plod2, Itga5, Mdk, Fndc3b, Nop56, Sdc4, Mcf2, Tbx15, Ndrg1, Mapkapk3, Col1a2, Trip6, Hoxb3, Rpgrip1, Peak1, Pla2g1b,
Dsp, Bex6, Slc27a3, Batf3, Gnl3, Hmga1, Llgl2, Etfbkmt, Esrp1, Gask1b, Thbs1, Ramp3, Atf5, Spon1, Serpinf1, Anxa3, Gadd45a, Vcl, Rnf128, Lamc1, Ccn1, Foxo1, Man1c1, Plekhf2, Optn,
Kdf1, Asb12, Sack1h, Ankrd1, Tlcd4, Krt18, Aqp4, Ass1, Cald1, Lmna, Gstt2, Tmcc3, Card10, Tinagl1, Epb41l4b, Parm1, Cripto, Sema3e, Ctsd, Hspb1, Prxl2c, Plcg2, Pxdc1, Ahnak2, Slc29a1,
Hacd1, Siah2, Pih1d2, Lhx5, Cavin1, Foxg1, Parva, Ablim1, Thoc1, Samhd1, Ptpn13, Matn2, Kdsr, Actn4, Eno1b, Gla, Sfn, Herpud2, Fn1, Dppa2, Cdk6, Lyn, Dnajc22, Usp2, Plat,
Ctnnal1, Kirrel3, Anxa1, Neurog1, Dact2, Acta2, Rps6ka1, Spint1, Renbp, Pkdcc, Slc2a1, Ntn1, Sat1, Ric8a, Ptges, Lpar4, Sparcl1, Hint3, Fmr1nb, Tsen15, Serpinh1, Gsto1, Pcgf5, Ptgs2, Ager,
Atf7ip2, Vcan, Tpm1, Rxrg, Kcng1, Fgf5, Cd9, Vasn, Arl4d, Tomm40l, Ddit4l, Ptpn6, Mpzl2, Fcgbpl1, Pvt1, Sgms1, Gdpd2, Aven, Ppfibp1, Carnmt1, Fkbp9, Mdn1, Lpp, Insl6, Cdc42ep5,
Aqp11, Slco3a1, Blcap, Chst12, Rasgrp2, Irf6, B3gnt7, Rnase4, Rab13, Iqgap2, Pop1, Fzd9, Dusp7, Slc16a1, Rdh10, Nedd9, Actn3, Gpx3, Atf4, Fgfbp1, Phyhip, Foxh1, Hdgf, Myh6, Asns,
Tgfb2, Ubash3b, Ttr, Dbx1, Rbpms, Sp8, C1ql1, Col3a1, Hexa, Ppp1r14a, Sh3glb1, Tagln, Hoxa1, Ddx3y, Nppb, Bex3, Slc7a3, Vnn1, Btbd19, Nisch, Rassf3, Tubb6, Tln1, Agap3, Slc12a4,
Pcolce, Fkbp10, Acta1, Klf15, Dnmt3l, Lamb1, Enpp3, Lrp2, Il6st, Stard5, Kcnk9, Abcc4, Mitf, Cebpb, Tdh, Dnajb4, Tpd52l2, Inf2, Nectin2, Itm2a, Scarf2, Nek6, Slc6a9, Foxq1, Dusp3,
Timp1, Vgf, Tspo, Prrx2, Odc1, Olfm2, Exd1, Grb10, Pltp, Mbnl2, Ptk7, Anxa11, Ubap2l, Rhog, Deptor, Capg, Vit, Cd81, Lima1, Ctsz, Fut4, Rbp4, Mme, Fgf4, Ppp1r15a,
Ddias, Nabp1, Dclk3, Slc19a2, Ddr2, Prdx6, Slc43a2, Arhgap29, Nrk, Ghr, Syt13, Enpp2, Lypd6, Efemp2, Lipg, Tspan2, Klf5, Tiparp, Colec12, Fhl1, Nostrin, Skap2, Shc1, Baiap2l1, Apela,
Armc1, Plcxd1, Frmd5, Parp3, Ccnb1ip1, Six6, Fbxl7, Arpc1b, Six4, Timp3, Cystm1, Noct, Adgra2, Fam174b, Procr, Wdr1, Tmtc2, Rpl35rt, Srf, C1ql3, Fstl1, Nkx6-2, Pdlim5, Scarb1, Slc27a2,
Lamp5, Zwint, Ahr, Klhl21, Aen, Myh9, Wfdc2, Rgl1, Stbd1, Lin28a, Loxl1, Lgals1, Hebp1, Chrna7, Glipr2, Pdzd2, Tspan9, Tgfbr3, Phlda3, Ppm1h, Apoe, Pcdh1, Mthfd1l, Col4a2, Kcna1,
Anxa4, Pfkfb1, Eva1b, Gbp2b, Ifi30, Plxnc1, Adarb2, Rhpn1, Itsn2, Spp1, Adamts12, Rab11fip1, Cd2ap, Rab25, Tanc1, Dsg2, Fbxo42, Cldn7, Klf6, Cdc50b, Lrfn4, Slc35f2, Tgm2, Amot, Pde5a,
Cyba, Cd151, Map3k20, Htt, Cdk7, Mapk12, Spry2, Reep5, Nhsl2, Trnp1, Ptx3, Fah, Pim1, Glipr1, Olfml1, Kbtbd11, Adgrg6, Kctd12, Nr0b1, Ifitm1, Klf9, Ybx3, Rab6a, Plac1, Lsp1,
Poglut3, Lrrk1, Lama5, Emp3, Tmtc3, Itgb5, Slc6a15, Flnb, Aldoa, Bcl2, Flvcr2, Hspg2, Btla, Ooep, Sh3bgrl2, Tceal9, Dppa4, Ccnd3, Dysf, Fabp3, Mirlet7d, Nebl, Mtr, Dnmt3b, Arhgap36,
B3gnt5, Dbp, S100a10, Arl4c, Etv5, Trim25, Bcat2, Tnfrsf12a, Camk2d, Egfr, Laptm5, Phgdh, Bcam, Foxo3, Tbx20, Snap23, Pidd1, Ppp1r16b, Tor4a, S100a6, Ccdc18, Lrrn4, Slc3a2, Tnfrsf10b, Gjb3,
Mbtps2, Piezo1, Hpca, Nfe2l2, Scarb2, Ston2, Kdm5d, Cxcl12, Pdgfb, Morc1, Eps8, Itga8, F2rl1, Rnf135, Pdgfc, Rassf8, Prodh, Otud7b, Sfrp2, Crtap, Notch2, Col5a1, Shroom2, Pkd2, Pvr,
Fas, Rab15, Iffo2, Ggct, Lhfpl2, Creb5, Flnc, Lpar1, Hsd17b14, Cnn1, Cubn, Htra1, Tcfl5, Cables1, Whrn, Thsd7b, Creb3l1, Fbn1, Dlc1, Pdlim2, Pros1, Prdm1, Dkc1, Orc1, Col8a1,
Sytl2, Gstm2, Krt19, Sdc2, Phlda1, Ctsh, Rbms1, Mfap3l, Taf4b, Fosl2, Tm9sf1, Rcan2, Prss8, Prmt3, Rgn, Magec2, Fgd6, Tnfrsf21, Snhg7, Anxa6, Trim71, Adk, Fzd7, Ptprj, Rpl14,
Cp, Lama1, Syde1, Gnb4, Pou3f1, Epha2, Shh, Ikbip, Irs1, B2m, Mcoln3, Myl12b, Uaca, Fam43a, Ankrd28, Dsc2, Slc39a8, Dab2, Phlda2, Zyx, Synpo, Chac1, Igfbp3, Rasip1, Ccn2,
Nox4, Prkg2, Socs3, Gas2l3, Anxa2, B4galnt2, Mael, Arl4a, Dusp9, Tox2, Plk2, Cd44, Vgll3, Itga3, Nkx2-2, P4ha2, Gpc3, Iqgap1, Tmem141, Hacd2, Cebpz, Ptprk, Lgmn, Plp2, Adamts9,
Gclm, Plec, Vangl1, Gstm7, Zbed3, Maff, Prph, Eras, Jdp2, Lgals3, Grhl2, Rock2, Habp4, Ltbp4, Krt7, Cdc42ep1, Slco2a1, Rpp25, Cobl, Slc7a1, Epcam, Isl1, Radil, Slc9b1, Bcl2l11,
S1pr2, Kynu, Sema3b, Lxn, Malat1, Kank2, Tmem64, Cldn6, Sh3bp4, Dusp5, Pmaip1, Pmm1, Srm, Plet1, Zfp64, Tcim, Pcf11, Triml1, Lats2, Tmem132c, Cldn3, Shc3, Nkx3-1, Tceal7, Loxl2,
Slc25a13, Myl9, Stap2, Nrp2, Tgfbr2, Ifrd2, Slc24a3, Cth, Crip1, Lpar6, Efemp1, Nodal, Nkx6-1, Schip1, Shroom3, Lmo4, Pla2g12b, Dgka, Doc2a, Cldn12, Rflna, Ajap1, Tmem123, Yy2, Shisa6,
Calca, Steap1, Chchd10, P3h2, Aplnr, Myh7, Slc16a9, Nptx2, Man2a1, Lrig3, Six1, Stum, Pim2, Fos, Vegfb, Rsu1, Gdf3, Col11a1, Swap70, Epas1, Mmrn2, Sh3bgr, Spink1, St14, Ptpn3,
Gli2, Syce1, Pnma5, Gprc5c, Adrb2, Cldn4, Borcs6, C1galt1, Pck2, Tnfaip6, Tbx2, Rgs9bp, Pkib, Ccdc160, Bmper, Nab2, Ddx4, Ripk2, Csrnp1, Tecrl, Plekhf1, Rhod, Mta3, Cpm, Myo1c,
Cgref1, Slc40a1, Clstn2, Psrc1, Slit3, Prss23, Ttc32, Sim1, Hexb, Actc1, Wnt7a, Ccnd1, Liph, Col4a1, Fxyd3, Srgn, Ptk2b, P2rx4, Tpd52, Sdk2, Fzd5, Scube2, Itga1, Tpm2, Ccnd2,
Rpl39l, Foxa2, Lhx4, Lifr, Nr6a1, Slc25a40, Eef1d, S100a11, Vrtn, Tspan4, Ccdc85b, Gpc4, Speg, Egr3, Gadd45b, Dpp4, Fbxo15, Btg3, Tor3a, Gpr153, Tbrg1, Adamts5, Adamts1, Pfdn1, F11r,
Rbm20, Cdkn1a, Ifitm2, Csrp1, Sulf1, Klhl29, Galnt18, Pald1, Tpd52l1, Vgll2, Trim6, Trabd2b, Xkr6, Sec63, Shisa3, Dse, Cdpf1, Rarg, Rcl1, Mylk, Tmem88, Gls2, Mt3, Gjb5, Afap1l2,
Naa12, Twist1, Utp20, Comtd1, Plekha2, Sertad1, Spint2, Agpat2, Armcx4, Lmo7, Pfkp, Cpped1, Patj, Synpo2l, Kdelr3, Pou5f1, Zfyve21, Svep1, Mllt3, Stc2, Gbx1, Rras2, Cd248, Chrnb1, Nanog,
Mgmt, Ecscr, Hsd17b11, Arsk, Fbln1, Arhgap28, Cdkn1c, Cul4b, Foxc1, Septin7, Pdlim7, Nudt5, Grem2, Rnh1, Shisa2, Tuba4a, Zfp42, Tmem238, Crct1, Tll1, Kcnj12, Arhgap8, Rhpn2, Ccdc81, Cdkn2b,
Tnc, Igfbp2, Sema5a, Prickle1, L1td1, Edn1, Prkd1, Foxb1, Gm773, Ednra, Flna, Adrb3, Rasl11b, Pik3c2a, Fam241b, Pls3, Itga6, Egr1, Abhd5, Gata6, Lix1, Tmem150a, Calcr, Sema3f, Cep170b,
Hmga2, Thsd4, Errfi1, Elmo3, Elf3, Col18a1, Rpusd2, Sparc, Ldlrap1, Actn1, Ahnak, Arap2, Nfil3, Cpt1c, Cad, Pa2g4, Plppr1, Dstn, Calcoco2, Rbp1, Gpatch4, Alcam, Gmfg, Stard8, Col2a1,
Plcd4, Urm1, Slc2a3, Elk3, Tfcp2l1, Stk26, Ret, Slc7a2, Apln, Tek, Pdlim3, Ggcx, Prelid2, Eppk1, Egln3, Plekha4, Sdc1, S100a16, Pabpc1, Mymx, Tpm3, Prr5, Myof, Akap12, Erbb3,
Arrdc3, Sipa1l3, Matr3, Anxa7, Hbegf, Pdcd2l, Frrs1, Tceal8, Nexn, Malt1, Sgms2, Glrx3, Atf3, Ppargc1b, Filip1l, Olfml3, Tnnc1, Metrnl, Krt20, Igsf9b, Ptpn14, Bst2, Clpb, Heph, Ell2,
Sh3kbp1, Lmod1, Nrip1, Masp1, Rps6ka4, Rln1, Ppp1r1b, Fgfbp3, Arhgef16, Tagln2, Sulf2, Bach2, Pepf, Ric1, Pla2g7, Farp1, Pdgfa, F3, Slc4a4, Ctsc, Thbs2, Bmp4, Sh3bp1, Dgat2, Jcad,
Snx18, P4ha1, Ets1, Cthrc1, Slc16a6, Fblim1, Utf1, Msrb3, Arid3b, Fbp1, Ezr, Prtg, Smagp, Uap1l1, Ccn4, Bbc3, Fras1, Creg1

Gene list: Genes Down-Regulated In Expression In Expanded CAG Repeats Vs Control ESCs After 6D Of Neuronal Differentiation GSE9760
Study: GSE9760
